Organism: Homo sapiens
Source: Enrichr library LINCS L1000 Chem Pert Consensus Sigs
Set type: genes differentially expressed after treatment with a drug or compound
Resource: https://maayanlab.cloud/sigcom-lincs/#/Download

Up-regulated or higher (248):
PHACTR2 DOCK10 NKG7 BHMT HOPX DAP WWC3 CBX5 CASP1 PAX5 HIP1R SLC4A4 PLPP3 WLS MS4A1 TYMS PON2 MPZL2 NOTCH1 SLC61A1 PLEKHA1 MKNK1 TRIB2 SNX13 PIKFYVE
ADAM9 PLOD2 ZNF432 COL18A1 FOSL2 LSM5 SERPINH1 DDAH1 GSTM3 ATP11B FOXM1 ADAMDEC1 RAP1GDS1 GREM1 RRM2 PLOD1 TSPAN5 OLFM4 ARG1 GPR183 CD9 SCGB2A1 PIGK DMD VPS13C
PON3 KRT7 PRR15L RAB25 LOXL2 AUTS2 NCAM1 CLCA1 ZWINT LDOC1 UCP2 C4BPA ACSM3 COQ9 GNG11 PCP4 PPFIBP2 PPP4R1 FUCA1 DNAJA3 PBLD HOXB7 CD200 ADH5 REG1A
TKT SH3YL1 SMAD1 GATM KLHDC2 RTP4 MAP4K3 FBP1 ACAA1 MEST IGFBP2 NACC2 PEX11B TNFSF4 SNX11 PRAME LRRC40 ARHGDIB GPA33 EXOC7 IPO13 TCF4 BLNK ANPEP NCAPD2
LGR4 VDR ITM2C PTGER4 SAMSN1 AVEN CENPU NETO2 PPP1R3C TP53I3 NOP10 MMP2 CTSH EFNA4 TLE4 HOXB6 MAP4K4 KCNJ2 MEIS2 CD19 EXOSC4 CCR7 MID1IP1 MS4A3 THAP12
PFKP BAZ2B PPOX TOX CDH1 CCNB2 ADGRL2 KCNJ15 TRMT13 SLC38A1 CDS1 CLCA4 SLC27A3 TRIM22 RASSF2 WASHC4 CD93 SORL1 GALNT3 CA2 DHDDS PEG10 NUPR1 ARHGEF4 ENTPD1
BCL11A DPM3 NIT1 DNM1L RPS4Y1 MANSC1 VEGFA MGAM FABP6 RAB38 IQGAP2 PTPRE RUFY3 ZNF467 RCAN2 PCLAF TACC1 CA12 WDR7 CCN3 AZGP1 TACSTD2 MECOM P2RY14 MBOAT7
EYA1 NT5E CDC42EP3 MAP3K7CL TMT1A EGF PLVAP DNAJB6 PIK3CA REG1B RESF1 RGS4 HERC6 IGFBP5 LGALS2 CALM3 SHB LXN REG3A ACKR3 CHST1 SLC3A1 RNF186 BANK1 PXDN
LMO2 TRIB3 IKZF1 PDE9A SOCS1 GAB2 PLA2G4A BID KRT20 GPR65 DMXL2 CLEC7A ALDOB SPINK4 NEDD9 FZD5 KAT2B ORM1 FGFR2 TLR4 CRYBG1 SAE1 ZG16 DTX4 ARNT2
PDZK1IP1 ENC1 NUSAP1 ADM HSPA4 EMX2 LTBP1 ATP10D PLCB1 JAG1 PCK1 AP2S1 FCGBP HAL FEZ1 SHTN1 RPS6KA2 LRP5 RGS5 GTPBP8 FRY RASGRP1 DEFA5

Down-regulated or lower (242):
APOD MRPS30 TIMP3 CST1 EIF2S3 DLX2 ADH1B PRDX1 SRSF5 COLEC12 POPDC3 SAP18 PCSK1 TGM2 KIF14 VPS28 SLC2A3 HNRNPA0 C3 C1QB CASP2 CYP1B1 SAT1 SERPINB1 KRT17
BZW1 RELN DSP LUM GFOD1 BTG3 MT1M CHST7 PTN VAT1 MEF2C LPL GATA6 RYR1 HMGCS1 SEMA3A IL32 NTS DNAJC12 LAPTM4B PCDH9 ADIRF TSPAN13 OLFM1 GFPT2
CYCS TIMP4 KLF5 IGFBP6 MAFB CAV1 TECR BIRC2 EIF1 CHP1 VEGFD CXCL5 CTTN UGDH IRS2 EIF3F SYBU EGR2 ACTA2 PPA1 ATP1A1 CFH EMP2 PLAAT3 MMP19
MYOZ1 GRP LGALS3BP CORO1A CRYAB CD52 NPC1 NR1D2 TPD52 CRISPLD2 BAG2 INSM1 CEBPB LAMC2 MCUR1 OXTR RGCC ALDH1A3 KLF10 ID1 CYP1A1 TXNIP TUBB6 LHFPL6 C1S
CTSK CITED2 IDI1 CNBP LHFPL2 FABP5 RBP4 GPC4 TNFAIP6 ATP6V1G1 ACKR1 IGF1 CTH JUNB SGPP1 SCRIB PTGDS PRELP CYP27A1 PYGM DUSP1 MLF1 CD74 GYG2 MIA
COCH C1R NEFH LMCD1 GAS1 USP7 R3HDM2 TUBB2B KLHL21 OSMR MCOLN1 COL6A1 AKR1C1 APOC1 ANXA1 ATF4 SLC5A6 LAMP3 TAGLN2 EDNRB SERPING1 MT1F MCL1 CHI3L2 TWIST1
TRA2B RALA MT1X ANOS1 TNNC1 EIF5 TM6SF1 BEX3 SERPINA3 RNF103 AEBP1 DCLK1 CD59 RAPGEF2 EIF4A3 PPARG CXCL13 SRPX GNG4 TSPAN3 ZFAND5 RBP1 CHRDL1 NUP93 RBM3
PERP E2F2 SFPQ RDX SCGB1A1 CYBA MMP7 KRT14 SIRT3 PDE4DIP ITPR3 RAB9A TCEAL9 IRX5 JAKMIP2 BUD23 SLC3A2 STOM DHCR24 LYPLA1 ENPP1 UBQLN2 LAP3 BAMBI DMAC2L
TAC1 BCAT1 CDKN2C TEAD1 ITM2A INHBA SOX9 IL6ST SIX1 AKR1C2 CP RAD51C PTGES MAP1LC3B KLHL41 HSP90AA1 DBI SLN TLE5 SFRP4 FABP4 FMO2 PTP4A2 RPA3 RRAGD
YTHDF1 MYBPC1 FGFR4 ADIPOQ THBS4 CAPRIN1 G0S2 MT1E HSD11B1 PPP1R15A HLA-DRA GPRC5A ATP1B3 PUF60 DCN HDGFL3 NBL1

Gene list: Dichloroacetic-Acid
